Set: CPC019 PC3 24H-BRD-K04695623-10.0
Species: Homo sapiens
Database: Enrichr library LINCS L1000 Chem Pert
Set type: genes differentially expressed after treatment with a drug or compound
Resource: https://clue.io/

Up-regulated or higher (21):
ADAMTS8, ADH5, ATP6V0C, BAZ2A, CDHR1, CYP2R1, CYP2W1, DPYSL4, FOXC2, GRID2, MAP2K2, MEIS3P1, MT1G, MTMR7, NBR1, NCR3, NRP1, RTN3, SMYD3, SNCA, SNHG20

Down-regulated or lower (20):
ADAM5, NPC1, ZSCAN2, TIMM17B, DTNB, BCL2L1, ZNF862, TXNDC9, ADRB2, C2CD2, ZNF821, MYL9, SMC4, ZSCAN18, DDX19A, DUSP3, ZSCAN5A, ZSWIM1, EXTL1, ANKRD36BP2
